Set: CPC004 VCAP 6H-BRD-A68930007 (ouabain)-10.0
Species: Homo sapiens
Database: Enrichr library LINCS L1000 Chem Pert
Set type: genes differentially expressed after treatment with a drug or compound
Resource: https://clue.io/

Up-regulated or higher (68):
NOX5, LILRB3, KIF5C, DUSP14, H2BC8, ZNF862, CLCN7, CHD3, COX7C, TP53BP1, NOP14-AS1, DSG2, CACNA1I, CYP2A7, ZNF821, GGA2, TCF12, SPAG7, NTRK2, OAZ2, GGCX, SUV39H1, ADCYAP1, CNOT3, DDX28,
DNAJC6, HNRNPA3, IFI44L, DSP, DCUN1D4, XBP1, TANC2, ARID5B, SMARCA4, HADHB, CFH, B9D2, DYRK1B, DDAH1, DDX11, GARRE1, HCG26, PTGDR, DTL, KCNK1, NPY, CALM1, CNOT8, APOC1, ZNF91,
APLNR, KAT6A, CACYBP, AMELX, MLLT11, ADAMTS7, DPM2, PGRMC1, ELK4, CALU, TAF1A, BCAR3, RAD50, NCK2, IL13RA1, FBXW10B, NOX4, RETREG2

Down-regulated or lower (72):
ICAM3, FAM53B, APBA1, PCLAF, APMAP, CAPG, TOX4, AGER, ADAM22, EML3, GNL3L, BICD2, EPS8, DCAF6, PTPN12, AK2, HLA-DRA, GJB5, LYRM1, MOG, COG7, ZSCAN12, BIRC5, IGHM, SKIC2,
ASB4, B3GAT1, KHDRBS3, ZYX, CD86, PKLR, IGSF3, KAT7, CD82, CAPN6, ARPC2, MPP3, DHDDS, GCM2, VIPAS39, IL16, DTX2, CACNB2, PRY, CDC14B, EIF2B3, DICER1, GMDS, AFM, SMNDC1,
CCL5, AKAP9, P2RY13, FXYD7, CEP135, TBX10, CTSE, C6orf62, NR2F6, CD8A, NRG1, HSPH1, PPP1R15A, GZMK, ZNF586, BCKDHB, ITGB3, ENDOU, CAD, PAK6, ABHD6, GALR3
